# PIK3R4 knockdown 96h A375

Organism: Homo sapiens
Source: Enrichr library L1000 Kinase and GPCR Perturbations
Set type: genes differentially expressed after knockdown, knockout, mutation or overexpression of the named gene
Resource: https://clue.io/

Up-regulated or higher (300):
ICOSLG, ZNF235, ARHGAP35, PCDHA6, CUBN, CSF2, KAT6A, THRA, MTERF4, TMPRSS6, KLHL35, SH2D3A, SIGLEC8, PRO2964, CA5B, B3GALT1, TOM1L2, HOXD9, FUT9, OR2J3, TEX41, ZNF549, TACR2, CCR3, EPM2A,
PROP1, CDK5R1, ZNF268, DRD3, SPOCK3, MUSK, SNTG2, ZNF10, MRPL41, FN3K, LOC100294145, WRNIP1, ZNF440, MYO7B, RASGRF1, PCDHGA1, KIAA0408, EXO5, CACNA1G, PRKCG, GABRB3, NR5A1, CROCC, NPHS1, MAPK4,
FGFR2, ZNF225, LOC100093698, RAB40AL, RAB40A, FSCN2, CBFA2T2, DTX3, TNR, PCDHB8, SPIN2A, MAGIX, CREBBP, AKT1, HTR1A, CPTP, EDA, PRDM11, MAGEC3, PPARA, CYP2U1, ELOA2, ALX3, CHRNB4, TJAP1,
NPVF, NEUROD2, IL23A, ABCD1, DMWD, KIAA0319, P2RY4, CHRNB3, KCND3, PITPNM3, ADRA1D, LARGE1, KCNB2, TACR3, ATXN7L1, CA5BP1, MLLT1, TENT4A, LAMB4, SOX14, ATOH1, GLI2, OMP, CDKL1, PLCB3,
ZNF471, ZNF771, LOC100131298, LRRC40, SNTB2, PTPN21, RAP1GAP, ZZEF1, POU3F3, TRPC4, SCRT1, ERC2-IT1, KISS1, LHX3, BTNL3, TNFRSF25, CRYAA, DMC1, OR7C1, ESS2, PVT1, GNG13, ZNF391, FOXE3, HES2,
FOXD3, TBR1, NR4A1, MAP3K11, CLCNKB, NPBWR2, HTR4, PPP1R14D, ZNF180, PAX4, POU6F2, VPS53, NCR3, MED31, TNP2, IL4R, CRYGA, ZFP69B, FFAR3, MMP24, WNT6, GRM7, ZNF75D, RS1, ADAM11,
HTR7P1, KANK3, CDH7, SLC25A4, CCKAR, H4C7, MYEF2, CCDC177, CRHR1, NRDE2, CRHR2, TRIM62, PLA2G2F, ZNF500, STXBP5L, RBM12B-AS1, KCNA1, CLDN14, WNT1, MTMR10, TTLL5, RTL8A, VAC14, HR44, GRIA4,
MTRF1L, DAGLA, KAZALD1, NAG18, ZNF224, PKD1L1-AS1, MC3R, PLEKHG3, PLEKHF1, STAP2, NHERF4, P2RY10, MAPK7, KIF17, SLC9A3, ZMIZ2, CMA1, PTGDR2, EFNA2, FLRT1, CDKL5, SLC25A42, GPS2, RNF40, SLC7A4,
CHRM5, AAK1, NR2E3, LRTM1, CRTC1, LOC100130354, NOVA2, LOC389906, KIR3DS1, GUCY2F, ABCD2, EMX1, KCNC1, SLC5A2, NIPAL3, ZNF345, CRYBG2, PEX5L, OR1A2, TACR1, PBOV1, COPS7B, CLDN17, AMELY, C22orf46P,
ZNF778, ZNF3, MAU2, SLC30A4, NCAM1, MCPH1, FLJ13224, PTTG2, PCDHGA3, ATXN3L, SMG7-AS1, HAPLN2, CHD5, DRD2, GCNT4, ZNF460, DNAH2, TREH, BFSP1, KCNH6, MECP2, LRRC3, TRPM1, GRIK3, GRID2,
GFOD2, OCM2, ST8SIA3, OR2F1, EPS15L1, TRPC5, SOX18, ZNF749, GRM4, GHSR, SLC7A9, OR2C1, FEZF2, TEF, FLJ22184, KLHL22, FASLG, GTPBP1, HCN4, PDE12, PDE6H, ZPR1P1, PCDHB1, RPS6KA6, TTC22,
ADRA1A, KCNE1, ZNF79, SLC22A11, DOP1A, MEAK7, GPR173, MIP, TRIM33, TNFRSF4, HCG4, ACKR5, SLC9A2, ST8SIA2, DOT1L, BRD4, KLF12, PDE7B, P2RX2, RXFP3, ADCY1, PAX3, DCAF4, ST3GAL2, PCDHB17P

Down-regulated or lower (300):
ABCB8, ABCF3, ACRV1, ACTR1B, ADCY10, AGFG2, AKAP4, ANAPC1, ANXA7, AOC4P, APAF1, ARMC6, ASIC3, ATF6B, ATP5PO, ATP6V0A2, B4GALNT1, B4GALT7, BCL2, BLMH, BMP6, BORCS6, BRD8, BTG4, BUB1,
C13ORF41, CACNG1, CCDC106, CCDC9, CCL16, CCNH, CCT8L2, CD81, CDC20, CDC23, CDC27, CDK10, CFAP74, CHRNA10, CLCN1, COA1, COG4, COMMD3, COX10, CREBZF, CRYGC, CT62, CYLC1, CYP2A13, CZIB,
DARS2, DDX46, DDX54, DHX35, DKFZP434A062, DOLK, DPF3, DUSP14, EEF1A1, EEF1G, EIF3F, ELP1, ERG28, FAM114A2, FAM182B, FAM66D, FARS2, FBXO22, FCGR1A, FDPS, FHL3, FLJ20712, FLOT1, FOXL1, GABRR2,
GAPDH, GART, GFUS, GLP1R, GMPR2, GORASP1, GP6, GPR45, GRIP2, GSN-AS1, GUCA1B, HDAC3, HDAC6, HEMK1, HIGD1B, HOXB3, HRH4, HS3ST3B1, HTR6, HTT, IFNA7, IK, IKZF4, IRGC, ITCH,
JTB, KAT8, KCNA10, KCNA4, KCNC2, KCNK7, KCNQ1DN, KDM3B, KIAA0586, KIF1C, KIR2DL1, KIR3DX1, KRT37, KRT38, KRT83, KYAT1, LARS2, LBR, LDHAL6B, LIG3, LILRA1, LILRA6, LIMD1, LINC02249, LMO1,
LOC100129250, LOC100130331, LOC400084, LOC644450, LOC646934, LOC80054, LRRC20, LSS, LY6G6E, MAG, MASP1, MKRN2, MLLT10, MRE11, MRPS14, MRPS16, MTMR8, MUC1, MYOZ3, NDUFA2, NDUFAF1, NDUFB3, NEDD8, NEURL1, NFIL3,
NFKBIB, NIPSNAP1, NKX6-1, NME7, NME8, NRDC, NUP188, OPRK1, OR1F1, OR5I1, OR7A17, OTUD7B, OXSM, PDHB, PDX1, PFAS, PFDN1, PHF24, PIGO, PIK3R4, PIWIL1, PLA2G15, PLA2G3, PLCB2, PMS2P1,
PMS2P3, PMS2P5, POLQ, POLR2B, POMT1, POU3F2, PPIA, PPM1G, PPP2R3C, PPP2R5A, PRAMEF11, PRDM16, PRKAA2, PRMT5, PRPSAP2, PRUNE1, PSPN, PTCD1, QTGAL, RABL6, RALA, RBP3, RGSL1, RHAG, RHEB,
RNF122, ROS1, RPL12, RPL13A, RPL14, RPL15, RPL17, RPL18, RPL21, RPL23A, RPL24, RPL27, RPL32, RPL34, RPL39, RPL41, RPL7A, RPL9, RPLP0, RPS10, RPS13, RPS14, RPS15A, RPS18, RPS19,
RPS20, RPS23, RPS24, RPS27, RPS29, RPS3A, RPS4X, RPS6, RPSA, RRH, RRP8, RSU1, S1PR2, SC5D, SCIN, SDHB, SENP2, SIGLEC7, SIRT5, SKP1, SLC15A1, SLC19A1, SLC2A8, SLC39A9, SLC5A7,
SMG5, SMIM2, SNHG3, SNX17, SPAG7, SPTAN1, SREBF2, SSBP1, STK3, STUB1, STX17, STX8, SULT4A1, TAAR3P, TBX19, TCEA2, TEP1, TFB1M, THTPA, TIMELESS, TIMP1, TINF2, TMED1, TMEM209, TMPRSS5,
TP53TG5, TPT1, TRAM2, TRGV5, TRPM3, TRPV5, TYW1, UBAP1, UBOX5, UCN, UCP3, UIMC1, UROD, UROS, USP49, WAPL, YIPF2, ZC3H13, ZCCHC4, ZFP64, ZNF197, ZNF324B, ZNF384, ZNF480, ZNF484
